Organism: Homo sapiens
Source: Enrichr library LINCS L1000 Chem Pert
Set type: genes differentially expressed after treatment with a drug or compound
Resource: https://clue.io/

Up-regulated or higher (12):
CRBN, CLIC1, NARS1, BNC2, CD81, DSG2, EP300, PDE4DIP, CLN3, CHD8, ANKRD12, NOTCH1

Down-regulated or lower (2):
GABBR1 KLHL9

Gene list: CPC001 VCAP 6H-ag 556-10.0
